LJP006 BT20 24H-QL-X-138-3.33
Homo sapiens, Enrichr library LINCS L1000 Chem Pert

Set type: genes differentially expressed after treatment with a drug or compound
Resource: https://clue.io/

Up-regulated or higher (91):
- ABHD4 (abhydrolase domain containing 4, N-acyl phospholipase B)
- ADGRE5 (adhesion G protein-coupled receptor E5)
- AIF1 (allograft inflammatory factor 1)
- AKAP8L (A-kinase anchoring protein 8 like)
- ALDH6A1 (aldehyde dehydrogenase 6 family member A1)
- ANG (angiogenin)
- ANK3 (ankyrin 3)
- ANKRD10 (ankyrin repeat domain 10)
- ARID4B (AT-rich interaction domain 4B)
- ATF4 (activating transcription factor 4)
- BTG1 (BTG anti-proliferation factor 1)
- CALB1 (calbindin 1)
- CD55 (CD55 molecule (Cromer blood group))
- CDKN1B (cyclin dependent kinase inhibitor 1B)
- CDKN1C (cyclin dependent kinase inhibitor 1C)
- CEBPD (CCAAT enhancer binding protein delta)
- CHN2 (chimerin 2)
- CPVL (carboxypeptidase vitellogenic like)
- CRABP1 (cellular retinoic acid binding protein 1)
- DKK1 (dickkopf Wnt signaling pathway inhibitor 1)
- DLK1 (delta like non-canonical Notch ligand 1)
- DNAJB2 (DnaJ heat shock protein family (Hsp40) member B2)
- DST (dystonin)
- DYRK1A (dual specificity tyrosine phosphorylation regulated kinase 1A)
- ELF3 (E74 like ETS transcription factor 3)
- ENPP2 (ectonucleotide pyrophosphatase/phosphodiesterase 2)
- EPHX1 (epoxide hydrolase 1)
- F13A1 (coagulation factor XIII A chain)
- FCGRT (Fc gamma receptor and transporter)
- FGG (fibrinogen gamma chain)
- FOXO1 (forkhead box O1)
- FST (follistatin)
- GADD45B (growth arrest and DNA damage inducible beta)
- GALC (galactosylceramidase)
- GARRE1 (granule associated Rac and RHOG effector 1)
- GLUL (glutamate-ammonia ligase)
- GPM6B (glycoprotein M6B)
- GULP1 (GULP PTB domain containing engulfment adaptor 1)
- H1-0 (H1.0 linker histone)
- H1-10 (H1.10 linker histone)
- H1-2 (H1.2 linker histone, cluster member)
- HBP1 (HMG-box transcription factor 1)
- HDAC5 (histone deacetylase 5)
- HMOX1 (heme oxygenase 1)
- HSPBAP1 (HSPB1 associated protein 1)
- IFITM1 (interferon induced transmembrane protein 1)
- INHBB (inhibin subunit beta B)
- INSR (insulin receptor)
- IRS2 (insulin receptor substrate 2)
- JADE2 (jade family PHD finger 2)
- KDM3A (lysine demethylase 3A)
- KDM5A (lysine demethylase 5A)
- KDM5B (lysine demethylase 5B)
- KLHL24 (kelch like family member 24)
- LMBRD1 (LMBR1 domain containing 1)
- LSM14A (LSM14A mRNA processing body assembly factor)
- LSM5 (LSM5 homolog, U6 small nuclear RNA and mRNA degradation associated)
- LXN (latexin)
- MARCKS (myristoylated alanine rich protein kinase C substrate)
- MTUS1 (microtubule associated scaffold protein 1)
- NBR1 (NBR1 autophagy cargo receptor)
- NR1D2 (nuclear receptor subfamily 1 group D member 2)
- PEG3 (paternally expressed 3)
- PENK (proenkephalin)
- PHF3 (PHD finger protein 3)
- PHLPP1 (PH domain and leucine rich repeat protein phosphatase 1)
- PSPC1 (paraspeckle component 1)
- PTP4A1 (protein tyrosine phosphatase 4A1)
- PUM2 (pumilio RNA binding family member 2)
- RB1CC1 (RB1 inducible coiled-coil 1)
- RBP1 (retinol binding protein 1)
- RNASE4 (ribonuclease A family member 4)
- RND3 (Rho family GTPase 3)
- RTN2 (reticulon 2)
- RYBP (RING1 and YY1 binding protein)
- SAT1 (spermidine/spermine N1-acetyltransferase 1)
- SCGB2A1 (secretoglobin family 2A member 1)
- SERPINB9 (serpin family B member 9)
- SIRT1 (sirtuin 1)
- SOX4 (SRY-box transcription factor 4)
- SQSTM1 (sequestosome 1)
- SRRM2 (serine/arginine repetitive matrix 2)
- TAX1BP1 (Tax1 binding protein 1)
- TBC1D15 (TBC1 domain family member 15)
- THEMIS2 (thymocyte selection associated family member 2)
- TLK1 (tousled like kinase 1)
- TSC22D3 (TSC22 domain family member 3)
- VTCN1 (V-set domain containing T cell activation inhibitor 1)
- ZFP36L2 (ZFP36 like 2 zinc finger CCCH-type)
- ZNF217 (zinc finger protein 217)
- ZNF451 (zinc finger protein 451)

Down-regulated or lower (71):
- ACAT2 (acetyl-CoA acetyltransferase 2)
- ACOT7 (acyl-CoA thioesterase 7)
- AKAP12 (A-kinase anchoring protein 12)
- CCND1 (cyclin D1)
- CCT2 (chaperonin containing TCP1 subunit 2)
- CDC25A (cell division cycle 25A)
- CDC6 (cell division cycle 6)
- COTL1 (coactosin like F-actin binding protein 1)
- CSRP1 (cysteine and glycine rich protein 1)
- CTPS1 (CTP synthase 1)
- DDIT4 (DNA damage inducible transcript 4)
- EIF5A (eukaryotic translation initiation factor 5A)
- ELOVL6 (ELOVL fatty acid elongase 6)
- ENC1 (ectodermal-neural cortex 1)
- ENO1 (enolase 1)
- FAM20B (FAM20B glycosaminoglycan xylosylkinase)
- FASN (fatty acid synthase)
- FEN1 (flap structure-specific endonuclease 1)
- FHL1 (four and a half LIM domains 1)
- FKBP1A (FKBP prolyl isomerase 1A)
- GINS2 (GINS complex subunit 2)
- HMGCS1 (3-hydroxy-3-methylglutaryl-CoA synthase 1)
- HSPA8 (heat shock protein family A (Hsp70) member 8)
- ICMT (isoprenylcysteine carboxyl methyltransferase)
- IGFBP5 (insulin like growth factor binding protein 5)
- IGSF3 (immunoglobulin superfamily member 3)
- KRT18 (keratin 18)
- LRRC59 (leucine rich repeat containing 59)
- MAOA (monoamine oxidase A)
- MSMO1 (methylsterol monooxygenase 1)
- MYBL2 (MYB proto-oncogene like 2)
- NETO2 (neuropilin and tolloid like 2)
- NME1 (NME/NM23 nucleoside diphosphate kinase 1)
- NR2F1 (nuclear receptor subfamily 2 group F member 1)
- PCLAF (PCNA clamp associated factor)
- PCP4 (Purkinje cell protein 4)
- PDIA4 (protein disulfide isomerase family A member 4)
- PFKP (phosphofructokinase, platelet)
- PGAM1 (phosphoglycerate mutase 1)
- PGM1 (phosphoglucomutase 1)
- PHLDA2 (pleckstrin homology like domain family A member 2)
- PPARG (peroxisome proliferator activated receptor gamma)
- PPP1R14B (protein phosphatase 1 regulatory inhibitor subunit 14B)
- PPP1R3C (protein phosphatase 1 regulatory subunit 3C)
- PRKACB (protein kinase cAMP-activated catalytic subunit beta)
- PXDN (peroxidasin)
- RANBP1 (RAN binding protein 1)
- RNH1 (ribonuclease/angiogenin inhibitor 1)
- RRM2 (ribonucleotide reductase regulatory subunit M2)
- SCD (stearoyl-CoA desaturase)
- SDC2 (syndecan 2)
- SEL1L3 (SEL1L family member 3)
- SFN (stratifin)
- SLC16A1 (solute carrier family 16 member 1)
- SLC1A1 (solute carrier family 1 member 1)
- SLC43A3 (solute carrier family 43 member 3)
- SNRNP25 (small nuclear ribonucleoprotein U11/U12 subunit 25)
- SPARC (secreted protein acidic and cysteine rich)
- SRM (spermidine synthase)
- THBS2 (thrombospondin 2)
- TIMELESS (timeless circadian regulator)
- TLCD3A (TLC domain containing 3A)
- TMEM47 (transmembrane protein 47)
- TOX3 (TOX high mobility group box family member 3)
- TPM1 (tropomyosin 1)
- TUBB (tubulin beta class I)
- TUBB6 (tubulin beta 6 class V)
- TWF2 (twinfilin actin binding protein 2)
- TYMS (thymidylate synthetase)
- ZBED2 (zinc finger BED-type containing 2)
- ZWINT (ZW10 interacting kinetochore protein)
